Organism: Homo sapiens
Source: Enrichr library LINCS L1000 Chem Pert
Set type: genes differentially expressed after treatment with a drug or compound
Resource: https://clue.io/

Up-regulated or higher (224):
AKR1C3, CACNG4, JPT2, CFH, FNDC4, CCDC59, CACNG5, CAP1, CAPN10, CALM3, XK, TRIM13, WASHC4, SIRT3, ANP32A, FN1, CEP97, PSMD9, HADHA, MELK, RADX, STX1A, DNAJC6, ETAA1, CLN5,
SPAG7, ST3GAL6, NPHP4, BNC2, CCDC92, AASS, DPM2, PDGFRA, ANKRD12, WSB2, IQGAP1, RPL18, KAT6A, ABCD3, ATXN2L, CYP4F11, MEST, REEP4, C5, LAMB4, NPBWR2, HIGD2A, RNF34, BMP3, CXCL9,
HOXB8, AMDHD2, ERGIC3, CDHR1, ESR1, ITGB6, GHRHR, TCF12, APBB2, COMT, PTGDR, GRN, SPACA9, PMPCA, OAS1, CTSS, APOE, LOXL1, CEP72, PKP3, AVEN, SMC1A, CASKIN2, IL17RC, RGS2,
LIF, COPS8, ERLIN1, ASIC2, EDA2R, PROM1, LSM14A, TMEM258, EP300, EPS8, HBB, ANK1, CTTN, HNRNPA3, DDX23, BLCAP, TCP11L1, DYNC1LI1, RREB1, APEH, VWA7, GOLGA2, ZNF132, ESYT1, PTN,
PUF60, CCL25, DSG2, TAF4, HDC, NKAPD1, AVP, CD55, ANP32E, PPIL2, MAP3K7, FOXG1, AMZ2, LAMA1, HUS1, CAPRIN1, FLJ42627, RSU1, NR2F6, CLN3, RBM15B, MARS1, PMP22, DNAH6, EDDM3B,
ITGB3, GHR, BCKDK, ADCYAP1, NRF1, PTK2B, DBH, ABCA4, JUN, RGS5, GOLGA1, ITGB5, CALU, B9D2, ANKRA2, CDH15, ABCA1, SOX11, MYLK, SORBS3, PKLR, BAG4, HNF4G, ADAMTS7, EHD2,
DPT, ST8SIA3, ASMT, GULP1, DPF2, GLP2R, ATP5F1D, SMYD3, WNT7A, ADAM11, PPFIBP2, ATP8A1, HIGD1B, ADH5, PAX8, PNMA2, EGOT, DCAF11, SYNGR3, C11orf71, HOMER2, CD81, EPS15, UBQLN2, CACNA1I,
ARHGEF3, CBLL1, APPBP2, CDKN1C, INHBE, PNLIPRP2, P4HTM, PTPN22, AK2, FBXL12, LRRC14, RHOV, PLXNA1, CLCN7, NOTCH1, CHRNA9, ITPR1, DICER1, TMEM97, BTBD2, HS3ST1, ALDOB, HLF, CASP6, NOX4,
SLC2A6, ATP2B1, RPA1, PRCP, CELF3, NPEPL1, TANK, COL1A1, KDM4A, TBC1D9, WSB1, NOX5, COQ8A, LILRB3, CDC14A, ATP13A3, XPNPEP2, LYRM1, ARHGAP33, NOC2L, IL22RA1, EXOG, AURKA, HCG4B

Down-regulated or lower (85):
PCM1, AAGAB, ZNHIT6, VPS72, TMEM242, ABHD2, CBLB, CETN3, HNRNPL, GNA11, NR4A2, ZNHIT3, KIF22, ANXA2P3, BHMT2, ACOT7, ZMYM2, LSR, OXCT1, CEP135, HNRNPH2, DICER1, CDC14A, EED, ANKRD36BP2,
ATF7IP, CASP3, SEC63, ETV1, CLINT1, CHIC2, CD80, CDK6, TLR4, CD86, LILRB3, LCK, AMH, KCNK15, CMPK1, ZNHIT2, TUBB6, PSMB10, FBN1, ACSL5, ACTB, DOK1, ARPC3, BEND5, ARMH3,
IFRD2, SMNDC1, CALM3, TJP1, CADM3, CAPN2, PAPPA2, CPNE3, PAICS, NUS1P3, BCKDHB, GAD1, GRK3, BAD, DCAF6, ZNF783, CBX8, CAPZB, CDKN1A, STAT5B, CD14, RECK, CCNP, ASGR1, MAPKAPK2,
HSF1, ASB1, ZNF79, IGSF3, DAXX, CABIN1, PRKACA, MYL9, CDV3, AKAP9

Gene set: CPC007 VCAP 24H-BRD-K95196255-10.0
